Gene set: DD-12-RF07_0.1uM
Species: Homo sapiens
Database: Harmonizome dataset NIBR DRUG-seq U2OS MoA Box Gene Expression Profiles
Description: Dose=0.1uM, Ivacaftor, CFTR Channel Activators targeting CFTR (Novartis, 16220172)
Link: https://pubchem.ncbi.nlm.nih.gov/compound/16220172
Set type: drug perturbation
Association: gene-drug perturbation associations by differential expression of gene following drug perturbation
Measurement: gene expression by RNA-seq

Increased expression (15):
- GAPDH (glyceraldehyde-3-phosphate dehydrogenase)
- PPDPF (pancreatic progenitor cell differentiation and proliferation factor)
- LGALS3BP (galectin 3 binding protein)
- RPL31 (ribosomal protein L31)
- SPCS1 (signal peptidase complex subunit 1)
- STOML2 (stomatin like 2)
- RHOG (ras homolog family member G)
- TBCB (tubulin folding cofactor B)
- ADRM1 (ADRM1 26S proteasome ubiquitin receptor)
- PGP (phosphoglycolate phosphatase)
- GPC1 (glypican 1)
- UCK2 (uridine-cytidine kinase 2)
- TINAGL1 (tubulointerstitial nephritis antigen like 1)
- GRINA (glutamate ionotropic receptor NMDA type subunit associated protein 1)
- DNAH3 (dynein axonemal heavy chain 3)

Decreased expression (7):
RPS12, MRS2, ATP6AP1, ATP6AP2, SCGB1D1, AKR1B1, LAPTM4B
